# BMP2

Organism: Homo sapiens
Source: Harmonizome dataset LINCS L1000 CMAP CRISPR Knockout Consensus Signatures
Set type: gene perturbation
Association: gene-gene associations by differential expression of gene A following perturbation of gene B
Measurement: gene expression by L1000 assay

bone morphogenetic protein 2. The protein encoded by this gene belongs to the transforming growth factor-beta (TGFB) superfamily. The encoded protein acts as a disulfide-linked homodimer and induces bone and cartilage formation. [provided by RefSeq, Jul 2008] (NCBI Entrez Gene Database, 650)

Increased expression (249):
SFRP1, PRDX2, EEF1A2, TMT1A, RPS4Y1, SYNM, DLK1, HHEX, RGS5, REEP1, PTCH1, GOLGA8A, NID1, IGF2BP3, BST2, DNAJA3, ADCY9, TXLNA, GOLGA8H, C7, TMSB15A, LGALS13, LUC7L3, PBX1, NES,
KDM5D, PRKDC, STK10, METRN, PDGFRL, HNRNPA3, ISL1, PLK1, TMEM255A, FUBP1, L1CAM, NCAM1, KIF20A, GOLM1, PDLIM3, MT1E, JCHAIN, FSTL1, SNX1, SUCLG2, RPS6KA5, OLFM1, PNISR, ST6GAL1, FIS1,
ICMT, SUB1, PLAT, ADH1B, FNBP1, FABP4, APOB, MSANTD2, BEX1, CFD, CXCL14, LUM, ARHGAP29, FHL1, RTN2, PAN2, ZBTB20, HELLS, MAGEA3, MATN2, PAFAH1B1, FXYD6, RBM34, CDC20, GATM,
BCHE, MAT2A, SLC16A1, SLC6A8, SPARC, TBX3, CD320, ACKR3, CCP110, ID1, SYNE2, OXCT1, TARDBP, GTSE1, ARHGAP19, KIF18B, SCD5, TLE4, EIF1AY, USP13, MST1, DNMT1, OGN, MCM2, FOXF1,
MTUS1, NKTR, PTGER4, IFI16, LIG1, MYBL1, CCL19, FANCG, HNRNPA2B1, VPS28, DCHS1, TIMELESS, TSPAN7, IQGAP2, LY6E, MSX1, BMP4, PTGIS, NELL2, FBXO5, GABRE, ALB, GPRC5B, COL14A1, DPYSL3,
FANCI, ANKS1A, IGF1, CD302, WEE1, OPHN1, DUT, FBXO21, MT1F, PLSCR4, EXOSC10, GINS1, GPX1, GRK5, ACAT1, ITSN1, RTN1, PRC1, ARNT2, NTRK2, TFPI, TOP2A, LSM5, FBLN1, ORC1,
SACS, SLC2A4RG, ATP2A2, ANXA6, EDRF1, NCAPD3, NEMP1, CROCCP2, PRIM1, ORC6, TRIM14, RET, RYR1, HNRNPH1, LGALS1, PMS1, COL6A2, MFAP4, FRZB, COL4A6, KIF15, OIP5, ADH1C, SKP2, S100A4,
ANP32E, ZCCHC14, CDH5, RUVBL1, IFT81, PDE10A, KIF14, SLC24A3, ALDH9A1, PCDH17, NETO2, UBR7, DCXR, KIF23, SLIT2, RBBP8, CHN1, ADCY3, RNASEH2A, HLTF, CPVL, PRR11, NPY1R, PNN, CDC7,
DHFR, SLC35E2B, KANK2, GRIA2, ATP1A2, NR2F2, MSN, GNG12, PDLIM5, TTN, MGP, CEP170, PLAGL1, PSIP1, MCAM, MTR, COLEC12, XPO6, MYH11, FGFR1, ASF1B, TIMM17B, HERC5, COL4A3, NEIL3,
TMED5, NDC80, CDCA4, KLHL23, KLHL41, SPARCL1, LMO2, CD93, TNNI2, PAQR4, HMGN3, HMGB2, MELK, ADGRF5, SRSF1, ZNF589, A2M, NASP, CXCL12, TCERG1, COL4A5, PROM1, HNRNPR, AKR7A2

Decreased expression (249):
S100A9, S100A8, LCN2, CEMIP, CXCL8, INHBA, PERP, HSPA1A, CEACAM6, CSTA, CD9, CDKN1A, QPCT, CXCL5, CHI3L1, TPD52L1, PLBD1, MAP7, ALOX5AP, KYNU, XIC, CHAC1, RELB, TACSTD2, IGLL1,
ZMAT3, KLK11, CD59, AAMDC, GPRC5A, S100P, LTF, BCL2A1, AKR1C2, POLDIP2, CYP1B1, HTRA1, KLK10, INPP4B, MMP9, STEAP1, KRT16, KLF5, NOTCH3, IL1RN, AOC1, SPRED2, CCL20, MREG, NEU1,
NEBL, BCL3, BIK, CA12, ELF3, FLRT3, SCEL, ENC1, JUNB, DNAJB1, TM4SF1, CXCL3, NEDD9, CTSZ, STK38L, EMX2, AQP3, EGR1, SERPINB2, HS2ST1, GRN, SPINT2, MAL, KRT6A, TRIM29,
MMP10, MMP7, PI3, GPX2, TUFT1, EHF, ICA1, IL1B, CLTB, RAB25, NAMPT, CXCL1, LAMC2, GALNT1, NPEPL1, CYB5A, KRAS, COMP, TIMM22, MICAL2, S100A11, PER2, PPP1R15A, GJA1, MMP12,
MALL, SLC14A1, DSP, KLHL24, TGFBI, NCF2, CCNB1IP1, GADD45A, FXYD3, YPEL5, TCL1A, TIMM9, VGLL4, ALDH3B1, SLPI, LYRM4, SPRR1B, MVP, CD7, ATF3, SLC44A4, BBLN, TUBA4A, NQO1, HBD,
SLC7A11, CD52, UBE2L6, SUGCT, RGCC, TNIP1, IER5, KLK5, RAB11FIP1, ETHE1, MRPS16, SLC1A1, CNPY3, CTSD, ZIC1, SAT1, BBOX1, HSPB1, TFRC, SOX4, F2RL1, PLAUR, FGGY, AGR2, SIK1,
GOLT1B, AREG, LYPD3, VSNL1, TNFAIP3, AKR1C1, CYB5R1, MMP8, MAFF, PKP1, FCN1, TENT5A, PSEN1, YBX3, S100A14, FPR1, PTK2B, TYRP1, CSTB, ATP6V1F, TFDP2, KRT14, TSPAN8, FXYD2, EREG,
KLK6, HSPH1, LSP1, FOXG1, RIT1, SLC38A6, LTBP1, THBS2, IRF6, SSBP2, JUP, CRK, FTH1, MPC2, TSC22D1, SATB2, TRAPPC6A, KPNA4, AKR1C3, P4HA1, SH3YL1, TCP11L1, CD55, STYXL1, LIF,
DEPTOR, TNFRSF12A, S100A12, SERPINB5, COL11A1, KLK7, ANXA11, COX7A2L, ITGAM, CNOT4, TPM4, RELA, ST3GAL5, SEC14L2, INAVA, PTP4A1, FOXC1, ACTA2, ELL2, NUDT9, PDHX, ARAP2, DRG1, ABHD2, PLIN3,
H2AC6, GNG5, CAMK2N1, KIF1C, KRTAP1-1, CEBPG, CYBB, ASNS, KLF9, EMP1, CTTN, ANGPT1, BTF3P11, ACOT9, PADI4, RGS2, S100A2, CLEC4A, SRPX2, RRAS, HEBP2, ATF4, RRAGD, CEACAM8

Link: https://ncbi.nlm.nih.gov/gene/650
